BRD-K56343202
Homo sapiens, Harmonizome dataset LINCS L1000 CMAP Chemical Perturbation Consensus Signatures

Set type: small molecule perturbation
Association: gene-small molecule associations by differential expression of gene following small molecule perturbation
Measurement: gene expression by L1000 assay

Increased expression (74):
MAGEC3, SOX30, MRPS2, TMC7, UNC5C, USP2, TMEM243, CHST7, FAM13C, PLA2G7, MS4A5, GARNL3, SCTR, PLA2R1, ADAM29, SHOX, FHIT, CRYGA, ALDOA, MAPT, VPREB3, TSPAN14, FAM186A, SNRNP27, CRK,
IL21, CD3G, NES, GATA3, TMPRSS15, XIAP, PLA2G2D, GRIK3, OR2B2, RASL10A, MTA2, E2F6, PARD6B, MOG, DLGAP2, CHRM5, USP49, RPS14, CAMKMT, CYP27B1, HSD17B10, CISD1, MT2A, TGM2, GMCL1,
SLC27A3, DDX4, ZNF365, ASPHD1, EFEMP1, UXS1, UGGT1, RNF17, CDH13, NKIRAS2, TCL6, DPYSL4, ADAMTS6, SEC11A, COQ4, C21orf91, OLAH, PRRG1, GTPBP10, P2RY1, RBM14, G6PC3, ARHGEF15, RBMXL2

Decreased expression (65):
- PSMD4 (proteasome 26S subunit ubiquitin receptor, non-ATPase 4)
- NFATC3 (nuclear factor of activated T cells 3)
- IFT74 (intraflagellar transport 74)
- VDAC1 (voltage dependent anion channel 1)
- TARBP1 (tRNA guanosine 2 -O-methyltransferase TARBP1)
- ELP1 (elongator acetyltransferase complex subunit 1)
- SCAF4 (SR-related CTD associated factor 4)
- PTGDR2 (prostaglandin D2 receptor 2)
- MPDZ (multiple PDZ domain crumbs cell polarity complex component)
- KLF3-AS1 (KLF3 antisense RNA 1)
- DYNC2H1 (dynein cytoplasmic 2 heavy chain 1)
- RPS4Y1 (ribosomal protein S4 Y-linked 1)
- DZIP3 (DAZ interacting zinc finger protein 3)
- SH3BP5 (SH3 domain binding protein 5)
- EXPH5 (exophilin 5)
- ZBTB20 (zinc finger and BTB domain containing 20)
- PEG3 (paternally expressed 3)
- TNFRSF11A (TNF receptor superfamily member 11a)
- ARHGEF9 (Cdc42 guanine nucleotide exchange factor 9)
- PPP1R9A (protein phosphatase 1 regulatory subunit 9A)
- CROT (carnitine O-octanoyltransferase)
- NSUN6 (NOP2/Sun RNA methyltransferase 6)
- DIO3 (iodothyronine deiodinase 3)
- C1orf56 (chromosome 1 open reading frame 56)
- HSPA8 (heat shock protein family A (Hsp70) member 8)
- CFAP69 (cilia and flagella associated protein 69)
- ABCA12 (ATP binding cassette subfamily A member 12)
- ATG16L1 (autophagy related 16 like 1)
- MAST1 (microtubule associated serine/threonine kinase 1)
- NCKAP1 (NCK associated protein 1)
- CDC20 (cell division cycle 20)
- DSP (desmoplakin)
- REPS1 (RALBP1 associated Eps domain containing 1)
- KIFAP3 (kinesin associated protein 3)
- VPS45 (vacuolar protein sorting 45 homolog)
- ZNF350 (zinc finger protein 350)
- PI4KB (phosphatidylinositol 4-kinase beta)
- CCDC71 (coiled-coil domain containing 71)
- TGM4 (transglutaminase 4)
- PSIP1 (PC4 and SRSF1 interacting protein 1)
- LYN (LYN proto-oncogene, Src family tyrosine kinase)
- CTNNA1 (catenin alpha 1)
- MLXIPL (MLX interacting protein like)
- LY6G6C (lymphocyte antigen 6 family member G6C)
- RHBG (Rh family B glycoprotein)
- SGCB (sarcoglycan beta)
- LINC02249 (long independently transcribed non-coding RNA 2249)
- TRIM36 (tripartite motif containing 36)
- LMNA (lamin A/C)
- ABHD2 (abhydrolase domain containing 2, acylglycerol lipase)
- SSB (small RNA binding exonuclease protection factor La)
- CDK3 (cyclin dependent kinase 3)
- CTSK (cathepsin K)
- FBLN2 (fibulin 2)
- PROZ (protein Z, vitamin K dependent plasma glycoprotein)
- SSTR4 (somatostatin receptor 4)
- CCN5 (cellular communication network factor 5)
- ITGB7 (integrin subunit beta 7)
- PTP4A3 (protein tyrosine phosphatase 4A3)
- TOMM70 (translocase of outer mitochondrial membrane 70)
- PMFBP1 (polyamine modulated factor 1 binding protein 1)
- BLNK (B cell linker)
- MTR (5-methyltetrahydrofolate-homocysteine methyltransferase)
- VPS13A (vacuolar protein sorting 13 homolog A)
- RCBTB2 (RCC1 and BTB domain containing protein 2)
